Organism: Homo sapiens
Source: Enrichr library RummaGEO DrugPerturbations 2025
Set type: genes differentially expressed after treatment with a drug or compound
Resource: https://rummageo.com/

Up-regulated or higher (1163):
AADAC ABCA13 ABCA6 ABCA8 ABCF1 ABCG1 ABHD2 ABHD6 ABL1 ABL2 ABLIM3 ABTB2 ACACA ACCS ACKR4 ACLY ACO1 ACOT13 ACOT4 ACOX1 ACP5 ACSL4 ACSS2 ACVRL1 ACYP1
ADAMTS4 ADAMTS5 ADAMTS9 ADAT1 ADAT2 ADGRL2 ADIPOR2 ADIRF ADORA1 ADPGK ADRA2A AGFG1 AGXT AHNAK2 AHR AIFM1 AK4 AKAP12 AKIRIN1 AKR1B1 AKR1B10 AKR1C1 AKR1C2 AKR1C3 ALAS1
ALDH1A1 ALDH3A1 ALDOC AMDHD2 ANKRD29 ANKRD30B ANKRD33 ANKRD34A ANKRD44 ANKRD65 ANO4 ANTXR2 ANXA1 ANXA10 ANXA2 ANXA7 AOX1 AP1S1 AP2S1 APBB1IP APLP2 ARAP2 AREL1 ARHGAP18 ARHGAP21
ARHGAP22 ARHGAP24 ARHGEF26 ARHGEF28 ARL4C ARPC1B ARSG ASB1 ASCC3 ASPH ATIC ATOSB ATP13A3 ATP1A4 ATP1B3 ATP2B1 ATP5IF1 ATP5MC1 ATP6AP1 ATP6V0A1 ATP6V0B ATP6V0D1 ATP6V0D2 ATP6V0E1 ATP6V1A
ATP6V1E1 ATP6V1F ATP7B ATRAID AURKAIP1 AVL9 B2M B3GAT3 B3GNT9 B4GALT1 B4GALT5 BACE2 BAX BCAP31 BCL2L1 BCL2L2 BDKRB1 BDKRB2 BET1 BEX2 BHLHE40 BHLHE41 BIRC3 BLOC1S4 BMAL2
BMP2 BORCS6 BPNT2 BST2 BTN2A1 C10orf90 C14orf132 C1GALT1 C1GALT1C1 C1orf115 C3 C6orf136 CA12 CACNA1A CACNA2D3 CACNG7 CAMK1D CANT1 CANX CAPNS2 CARD19 CARD6 CASK CCDC144A CCDC51
CCDC69 CCDC85B CCL13 CCL2 CCL20 CCL28 CCL7 CCND1 CCND2 CD177 CD276 CD46 CD59 CD63 CD68 CD74 CD82 CDC25B CDC50A CDCP1 CDIP1 CDK14 CDK15 CDK2AP1 CDKN2A
CDKN2B CDPF1 CDR2L CDYL2 CEBPB CELF2 CEP104 CERS1 CERS6 CERT1 CES3 CFAP68 CFB CHI3L1 CHODL CHPF CHRFAM7A CHRNA1 CHST11 CHST2 CKMT2 CLCN3 CLCN4 CLDN12 CLEC14A
CLIC1 CLIC6 CLMP CLTC CMBL CMTM7 CNGA3 CNIH3 CNTN3 COL4A3 COL4A4 COMMD10 COPG2 COQ10B CORO2B CORO7-PAM16 CPEB1 CPNE8 CPPED1 CPT1A CPXM2 CRABP2 CRACR2A CRLF1 CRTAP
CSF3 CST4 CSTA CSTB CTBS CTNS CTSA CTSD CTSK CTSL CTSS CXCL1 CXCL6 CXCL8 CXCR4 CYB561 CYB561A3 CYB5R1 CYB5R5 CYFIP2 CYGB CYLD CYP1B1 CYP26B1 CYP27A1
CYP51A1 CYSTM1 CYYR1 DAB2IP DACH1 DAD1 DBI DCAF5 DCBLD2 DDA1 DDI2 DDIT4L DDOST DDX3Y DESI2 DGAT2 DGCR6L DHCR24 DHCR7 DHRS7 DHX32 DIP2B DKK1 DLX6 DMKN
DNAJB9 DNAJC15 DNAJC6 DNASE1L1 DNMBP DOCK10 DOCK5 DOCK8 DPP9 DPPA4 DRAP1 DRD2 DSCAM DSE DTNA DUSP3 DUSP5 DUSP6 EARS2 ECM1 EDEM2 EDEM3 EDNRB EEF2KMT EGFL7
EIF1AY EIF2B2 EIF3C EIF4A1 EIF5AL1 ELL2 ELOVL5 EMB EMC3 EMC9 EMP3 ENDOD1 ENO2 ENPP2 ENPP4 ENTPD4 ENTPD5 EPB41L3 EPHX1 ERG28 ERLIN2 ERN1 ERO1A ERV3-1 ESYT1
ETFB ETNPPL ETV1 ETV4 EVA1C EVI2A EVI2B EXTL3 EYA1 F11R F2RL1 F3 F8A1 FABP3 FADS2 FAH FAM117A FAM174B FAM174C FAM20A FAM222B FAM43A FASN FCMR FCRLA
FDCSP FDFT1 FDPS FER1L6 FERMT3 FGD5 FGF13 FGFR2 FKBP15 FKBP1A FKBP4 FKRP FMN1 FMNL1 FNDC3A FOSL1 FRMD3 FSD1 FTH1 FTL FUCA2 FXYD2 FXYD5 FZD1 G0S2
G3BP2 GABRA2 GALC GALE GALNT6 GAPDH GAS7 GATA2 GBA1 GBE1 GCH1 GCSH GDF11 GDF15 GEMIN7 GFPT2 GGH GJA1 GLB1 GLDN GLMN GLMP GLRX GLUL GM2A
GMIP GNA15 GNG11 GNL2 GNS GPAT2 GPAT4 GPC3 GPD2 GPM6B GPNMB GPR107 GPR143 GPR157 GPR68 GPX7 GRAMD1B GREB1L GREM2 GRIK5 GRN GRPEL1 GSR GSTM1 GSTO1
GSTT2B GTSF1 GYPE H1-2 H2AC19 H2AC25 H2AC6 H2BC12 H2BC21 HABP4 HAGH HAND2 HAS2 HEMGN HERC5 HEXA HID1 HIF1A HIGD1A HIVEP2 HLA-A HLA-B HLA-C HLA-DPA1 HM13
HMCES HMGA1 HMGA2 HMGCL HMGCR HMGCS1 HMGXB3 HMOX1 HOMER2 HOMER3 HOOK2 HOXA5 HOXA6 HOXA7 HOXA9 HRNR HSD11B1 HSD17B14 HSD17B2 HSPA1B HSPA4 HSPA4L HSPA8 HSPH1 HTR7
HYAL2 HYAL3 ICAM1 ICAM4 ICAM5 IDH1 IDI1 IDS IER3 IFI27L1 IFITM1 IGFBP4 IGFN1 IGSF11 IL11 IL1A IL1B IL1R1 IL1RN IL27RA IL32 IL33 IL36R IL4I1 IL6
IL7R INA INAFM2 INSIG1 INSYN2A INSYN2B IRAK2 IRX2 ISLR ITGA2 ITGA5 ITGB5 ITPR3 KCNAB1 KCND2 KCNJ15 KCNK1 KCTD1 KDM5D KIAA0319L KIAA0513 KIAA1217 KIF16B KIFBP KLF14
KLHDC8B KLHL21 KNSTRN LACC1 LAGE3 LAMA1 LAMA2 LAMC2 LAMP2 LAMTOR1 LAMTOR4 LAP3 LBHD1 LCNL1 LDLR LIF LIG4 LITAF LMBR1 LMO2 LOC112694756 LPAR6 LPCAT1 LPCAT4 LPIN1
LRCH2 LRFN5 LRP12 LRP8 LTAP1 LTBP1 LY6K LYNX1 LYPLA2 MALL MAOA MAOB MAP1B MAP1LC3B2 MAP2K1 MAP3K4 MAP3K5 MAP3K9 MAP4K4 MAPK13 MARCHF3 MBOAT7 MCFD2 MCOLN3 MCTP1
MDM2 MEDAG MEF2D MESD METRNL MFSD1 MFSD12 MFSD2A MFSD2B MGMT MGST1 MGST3 MICA MICOS10-NBL1 MIGA1 MILR1 MKRN3 MLPH MMAB MMD MMP10 MMP12 MMP14 MMP16 MMP8
MOB3B MON1B MPDU1 MPPE1 MPV17L2 MRAP MRI1 MRPL14 MRPL21 MRPL51 MSI2 MSMO1 MT1B MT2A MTFR1 MTX1 MUCL1 MUSK MVD MVK MXRA5 MYDGF MYO3B MYOM2 NAB1
NAMPT NAP1L5 NAPSA NAT10 NAT8 NAV3 NCAPG NCOA7 NCR3LG1 NCSTN NDN NDUFA13 NDUFA6 NDUFAF8 NDUFS5 NECTIN4 NELFCD NEO1 NFE2L1 NFKBIA NFKBIZ NINJ1 NINJ2 NIPA1 NKX2-6
NKX3-1 NKX3-2 NLGN4X NLGN4Y NLRP2 NME1 NME7 NMRK1 NMT2 NNAT NOMO1 NOMO2 NOP14 NPC1 NPC2 NPIPA8 NPIPB15 NPR2 NPTXR NR1D1 NR4A1 NR4A3 NRP1 NRROS NSDHL
NSUN2 NT5E NTM NTNG2 NTSR1 NUDT2 OAF OBSCN OLAH OOEP OR1Q1 ORAI3 OSBPL6 OSGIN2 OSTM1 P2RY1 PACC1 PAG1 PAPPA PAPSS2 PAQR5 PCDH10 PCDHGA1 PCDHGA10 PCDHGA11
PCDHGA2 PCDHGA4 PCDHGA9 PCDHGB4 PCDHGB6 PCDHGC5 PCOLCE2 PCSK2 PCSK9 PCYOX1L PCYT2 PDE10A PDE12 PDE3B PDE4C PDE7B PDIA5 PDPK1 PDPN PDPR PDXDC1 PENK PFKFB1 PFKFB3 PFKFB4
PGAP6 PGF PGK1 PGM1 PGM2L1 PGP PGPEP1 PGRMC1 PHACTR1 PHF23 PHGDH PHLDA2 PHLDB2 PI15 PIK3IP1 PIM2 PIP4P1 PITPNA PKIA PKM PLA2G15 PLA2G4A PLA2G4C PLAUR PLEK2
PLEKHB2 PLEKHG1 PLEKHG5 PLK3 PLOD1 PLOD2 PLOD3 PLPP1 PLXDC2 PMCH PMPCA PNMA8A PNPLA8 POLR3A POMZP3 PON2 POPDC3 POU2F2 POU6F2 PPFIA4 PPFIBP1 PPFIBP2 PPIF PPP2R1B PPP2R2A
PRDM1 PRDM4 PRDX1 PRDX4 PREX1 PRICKLE1 PRKAR1A PRKCSH PRKX PROC PRR16 PRXL2A PSD3 PSMB3 PSMB5 PSMB7 PSMD1 PSMD2 PTGER3 PTGES PTGFRN PTGR1 PTP4A1 PTPN1 PTPRD
PTPRE PTPRN PTRH2 PYM1 QPCT QPCTL QPRT RAB10 RAB1A RAB26 RAB27B RAD51B RAD54L2 RAET1E RAET1G RAI14 RARS1 RASGRF2 RASSF8 RCBTB1 RCBTB2 RCN3 RDH11 REEP5 RELB
RETREG1 RFX5 RGCC RGS18 RGS2 RGS3 RGS4 RGS7BP RGS9BP RHBDF2 RIOK3 RIPK3 RIPOR3 RNASEK RND3 RNF114 RNF145 RNF17 RNF175 RNF24 RNPEP RPL39L RPN2 RPS26 RPS4Y1
RRM2B RRN3 RRP36 RRP7A RSPH10B RSPO3 RUNX3 S100A11 S100A13 S100A4 S100B SACK1G SAMD3 SARAF SATB1 SC5D SCAF1 SCD SCFD2 SCG2 SCGB2B2 SCML1 SCPEP1 SDCBP SDK1
SDR39U1 SEC14L2 SEC23B SECISBP2 SEL1L3 SELENOT SEMA3A SERINC2 SERINC3 SERINC5 SERPINB2 SERPINF1 SETD7 SEZ6L2 SFRP1 SFXN1 SFXN3 SGIP1 SH2B3 SH3D19 SH3KBP1 SH3PXD2B SHC3 SHISA2 SHMT1
SHROOM3 SIK2 SKAP2 SLC11A2 SLC12A7 SLC14A1 SLC16A3 SLC16A6 SLC17A5 SLC19A2 SLC1A1 SLC20A1 SLC22A23 SLC25A1 SLC25A13 SLC25A15 SLC25A37 SLC29A1 SLC2A1 SLC2A6 SLC31A1 SLC31A2 SLC35B2 SLC35E1 SLC35E3
SLC35G2 SLC37A2 SLC38A1 SLC38A7 SLC39A14 SLC39A8 SLC43A2 SLC44A1 SLC4A11 SLC4A8 SLC60A2 SLC61A1 SLC66A1 SLC6A17 SLC71A1 SLC7A11 SLC7A8 SLITRK5 SMIM12 SMIM29 SMIM3 SMIM41 SMIM43 SMN1 SMOX
SMPD1 SMURF1 SNAPC1 SNCG SNTB1 SNX12 SNX19 SNX8 SNX9 SOAT2 SOCS2 SOD2 SORBS2 SOS1 SOX15 SOX9 SPOCK2 SPOCK3 SPON2 SPPL2A SPRED3 SPRY2 SPRYD3 SPRYD4 SPTA1
SPTSSA SQLE SQOR SQSTM1 SRD5A1 SREBF1 SRP54 SRPX SRXN1 ST20-MTHFS ST3GAL4 ST3GAL5 ST6GALNAC2 ST8SIA4 STAB1 STARD4 STC1 STEAP1 STK17A STK26 STX3 STXBP1 STXBP6 SUCO SULT4A1
SUMF2 SURF1 SURF4 SV2A SVIL SYPL2 SYT12 SYT14 TAF13 TAFA3 TALDO1 TAPBP TAPBPL TARS2 TBC1D16 TBX18 TCF7 TCN2 TDO2 TDP2 TDRKH TFB1M TFRC TGFBR3 TGIF1
TGM2 TGOLN2 THADA THBS2 THRSP THSD1 THSD7A TIMM10B TKT TLR4 TMBIM1 TMED4 TMED5 TMEM101 TMEM119 TMEM120B TMEM131 TMEM132A TMEM132B TMEM138 TMEM140 TMEM150C TMEM154 TMEM158 TMEM164
TMEM170B TMEM200A TMEM217 TMEM245 TMEM38B TMEM41B TMEM51 TMEM59L TMEM63B TMEM70 TMEM97 TMEM9B TMSB4X TMT1A TNFAIP2 TNFAIP3 TNFAIP6 TNFRSF10A TNFRSF10B TNFRSF10D TNFRSF25 TNFSF10 TNFSF4 TNIK TNIP1
TOB1 TOMM34 TOP6BL TOR1A TOR4A TP63 TPBG TPCN1 TPI1 TPRG1L TRAF3 TRAPPC4 TREM1 TREML4 TRIM58 TRIML2 TRMT2B TRPA1 TRPS1 TRPV2 TSEN34 TSFM TSHZ2 TSKU TSPAN11
TSPAN13 TSPAN14 TUBA4A TUSC3 TWIST2 TXNRD1 TYRP1 TYW1B UAP1L1 UBALD2 UBB UCHL1 UNC5D UPK3BL1 USF3 USP14 USP9Y UTP18 UTP25 UTY UXS1 VAMP8 VAT1 VCAN VCP
VCPIP1 VDAC1 VKORC1 VPS18 VPS37C WBP2 WDHD1 WDR26 WDR37 WIPI1 WNT5B WSCD1 WTAP XPNPEP3 ZC2HC1C ZC3H11B ZC3H12A ZDHHC14 ZDHHC9 ZFAND2A ZFP57 ZFY ZIC1 ZKSCAN2 ZNF195
ZNF208 ZNF229 ZNF253 ZNF320 ZNF391 ZNF516 ZNF525 ZNF528 ZNF727 ZNF746 ZNF883 ZP3 ZSCAN1

Down-regulated or lower (1276):
APCDD1, ETAA1, ZNF608, AMIGO2, NR2F2, NBPF10, CILK1, DUXB, SLFN11, SPATA6, SPEG, NFRKB, SCN11A, DIS3L, CRYL1, PLXNC1, FAXDC2, PCBP2, QSOX1, MIDEAS, FLG, SMC1A, RAD21, GSTM2, NFIB,
MTURN, SLC25A23, ANKS3, DROSHA, PHC1, AFF3, LRIG1, NPEPL1, ZBED8, LNX1, PRKCI, LATS2, PRICKLE1, ATP10A, SPNS1, TAPT1, GNG2, VAT1L, SETD5, RPSA, SMN2, ABCB4, ARHGAP17, HSPB7, PTN,
PLP1, ATP11B, SAMD9L, TACC1, TEK, TTLL6, ADAMTS2, BACH2, ADORA2B, RAB40B, GYG1, RCAN2, GNB4, MIPEP, AK5, MFAP4, FSAF1, ELAVL2, PDLIM3, IFT57, GCFC2, CCDC80, GLI3, COL4A5, PTPN21,
MCM7, SENP7, UNC93B1, IGF2BP1, CLU, TASP1, CHL1, CHRAC1, RALY, FANCB, OLR1, ALCAM, CYP4V2, SMARCD2, ADGRG6, PDLIM7, RAB3GAP1, SDC3, SASH1, SPRY1, AMER1, NDRG4, SPATS2L, DAAM2, CADM1,
BCHE, VPS11, TIA1, SORT1, OR10Q1, EGFLAM, CCDC50, B4GALT4, PRDM6, ZNF83, MALRD1, MYSM1, HAUS5, RHOBTB1, LRRC42, PLEKHA4, CLTCL1, HOGA1, COL4A1, TMTC1, MYO15A, CD200, PCDHB14, TRANK1, MATN2,
RIMS1, ALPK2, RAB30, APOE, DNMT3A, TBXAS1, IL9R, PSIP1, PWWP3A, HUNK, AWAT2, DENND2D, RPL22L1, ZFYVE21, BARD1, DNAH7, PCBP3, PIEZO2, TACC2, RNF141, STX2, PEAK1, LDAF1, FGL2, GATA4,
TLL1, CARD16, BRINP3, AXIN2, GALNT1, NID1, SGK1, SIPA1L2, B3GALT2, CEBPG, CCDC3, RAB11FIP1, TSEN15, ITGB3, THRB, OLFML2A, NAV2, PCIF1, MYH10, PRSS12, IGFBP3, TCEA3, MTHFD1L, SAMD13, FMNL3,
DOCK11, PTGDR2, SERAC1, CARS1, KCND3, HMGCLL1, DNASE1L3, CGGBP1, IPO5, TNFRSF11B, EIF1AX, KIF20B, CLDN20, TLE3, RAI1, MAZ, CPNE1, ARHGAP42, IMPACT, RHOBTB3, EPB41L2, PPP2R5C, STS, RORB, TCF7L1,
TRAF5, ZNF334, IDNK, GRIA1, LMOD1, FOXE1, SPEF2, SIPA1L1, ERRFI1, GALP, IMPDH2, OGN, PM20D2, TSPAN18, DNASE1, CASP1, FASLG, PRPF38B, ACTG2, NBPF8, CDH2, CSDC2, PDGFD, MDGA1, ARHGEF6,
AASS, NTPCR, BANK1, MVB12B, NBPF11, SYDE2, FLII, MBNL1, LPAR4, SLFN13, SEMA5A, FCGR2C, PCK2, AMOTL1, SELPLG, LCTL, PAQR8, DCN, RAB7B, SPATA9, GDF10, GFRA1, MXD4, QKI, MAPK9,
BOD1, ROBO2, MAN1C1, VSNL1, CDK11A, MORF4L1, TPD52L1, TOR1AIP1, GPR37, FGF1, UBASH3B, TPM4, TCAF1, HNRNPA0, CDC42EP3, METTL27, TMCC2, ALG13, PLPP6, FAM149A, PRELP, RASL12, GNRH1, TBC1D3I, CYTH3,
GSTT1, AOPEP, CXADR, PPP1R12B, DAAM1, SDC2, NAP1L1, INPP5F, LRRK2, PDLIM1, GTPBP8, TBC1D12, TEP1, SELENON, RBFOX2, NEXN, GUCY1B1, NGFR, KCTD16, FRZB, HCAR1, SCN3A, SRSF11, ACBD6, MBOAT1,
ADRA1B, MITF, ANO5, CCDC158, SEPTIN2, ALDH3B1, RGN, PDE5A, ITGA1, ZNF766, CHRM2, KIF13A, CDH13, HGSNAT, PDZD8, ITGB3BP, ENPP6, SGCE, KDSR, SDC4, GYPC, NEMP2, GRIA4, CTPS2, MEF2C,
SLC38A4, CPZ, PCDHGB1, ROCK2, VWA1, STC2, CRTAC1, GTF2IRD2B, DNM3, MINDY4, TRIB2, ADH1B, NCBP3, MGP, ZNF266, SLC38A1, RAPGEF3, SFSWAP, DIPK1A, FILIP1L, GPX3, INTS7, TM6SF1, ECM2, AFAP1,
DKK2, ARPIN-AP3S2, ANAPC5, TDRD9, MARS1, COL5A2, TGFBR1, SNAP25, TSPAN15, TSPOAP1, STK17B, FOXO3, ZNF518B, KCNK6, KIDINS220, FTSJ1, SLC7A2, CNN3, ZNF652, NDST3, GRIN2A, GNG12, IRAK1BP1, SCAMP5, CAMK2N1,
FYCO1, TNFRSF19, FGF5, RNF38, DACT1, AMOTL2, LIN7A, F2R, POMC, RRAD, PDGFRA, SPATA17, FANCE, MSTN, LRRN1, EPB41, GALNT9, WWC2, ENAH, FGF13, NEK11, MEF2A, LRRC15, SLC7A5, NGF,
ASPN, PLXNA4, CCDC14, SLC25A27, ZHX2, UBE2H, MAMLD1, EPHA5, TUBB6, KCNH1, TDRD1, PABPC5, ATP8A2, STAT4, ZDHHC2, PSAT1, PHGDH, CHML, TMEM117, RBM3, LIMS2, CDHR3, HSP90B1, GLIPR1, LRRC40,
STX8, NEGR1, ARHGAP28, IRF2BPL, PPP1R14A, CNTLN, STK33, SEMA4G, TOX, KDM5C, HLX, NEDD9, ALPL, PPM1E, SAXO6, DYM, CAV2, PPP1R3C, SEC24D, TMOD2, EEF2K, NME5, RIC1, DESI2, B3GALT1,
KLHL29, PHF10, PDIA3, TBX4, RORA, MICAL2, MANSC1, STK32B, ADAM9, FAM20C, RBMS2, PRG2, KLF12, SARS1, ITGAV, FGF17, IL11RA, TMEM176A, DMGDH, DDX3X, ABCC5, TSLIG3B, CLHC1, USP1, ERCC6L2,
CEP78, KCNT2, CHRDL1, ITSN1, SETBP1, TIGD2, PRAG1, WASHC2C, TDRD6, CDYL, SLC24A3, AP1S2, CCN2, CLIP1, IGLL1, LONP1, EHBP1, DDX51, TNS2, ZBTB8A, PARP14, RPL15, DR1, BBS2, CASS4,
CRELD2, ZNF518A, ZNF395, WASF2, MYOT, KCTD12, ZPLD1, PCID2, IRAG1, CTNND1, CCDC125, ADARB1, ADA2, SSC5D, ZFX, TREM2, PBRM1, NOSTRIN, PHACTR2, TRIM59, COMMD2, JCAD, GTF2H2, PPIC, PTTG1IP,
RERG, TEAD4, CHN1, TRERF1, SPECC1L, NAP1L3, GABARAPL1, C6orf132, SIN3A, SPESP1, CACNA1C, MEX3B, TEAD3, ELOVL2, MRE11, STK32A, MAP3K20, SFMBT2, PHTF2, SMARCA2, APOBEC3G, FRS2, PRSS35, CLEC3B, BOC,
ADM2, CXCL12, TARS1, TSC22D1, DLC1, MINDY2, SCN9A, CORO1C, DUSP22, TSHZ3, SORL1, OLFM1, TMEM109, RAB4A, ARSJ, COL6A1, HOXB8, RPLP0, TRPC6, SGCD, RSPO2, MEIS1, FAM13C, SAMD5, PRMT2,
GJD3, SPECC1, PRIM2, FBXL3, TNXB, GARS1, SYNPO2, CNKSR3, NRAS, PYCR1, PGM5, FAN1, LHX4, ESPNL, ZFP1, ZNF587, LSM14A, TRAPPC2, FGF10, EGR2, TRAF1, ERAP1, RBAK-RBAKDN, KPTN, ADAMTS15,
ZNF770, DDR2, SHTN1, SH3BGRL2, MMP23B, PAWR, CLDN11, SGMS1, SLC38A2, SNED1, LIAT1, APPL2, SAMD14, EPRS1, OLFM2, COLEC10, RASSF3, ADAM19, CNN1, RNF150, ANGPTL1, DENND1B, CARD10, ATP1A2, SHROOM2,
MAPRE2, WSB1, LZTS1, GBP2, VPS36, NUP50, AP3M2, DDX17, ANO1, PRKCA, ACSS1, STOM, P2RX7, PHF2, SEMA3D, COL14A1, EHD2, EGR3, PTBP3, PHF19, ARHGDIB, C4A, PTGER2, PCGF2, TTC39B,
CFAP251, CFAP206, ZNF532, FBLN5, KCTD3, TAGLN, TNFRSF11A, SHMT2, MBNL2, MYOCD, MAP3K1, TXNRD3, IRF8, POLI, NCOA1, NABP1, FOXF2, RPL9, TMPRSS4, SLC9A9, ANKRD28, PAPSS1, KCNA4, SERTAD4, BMP5,
PNPLA5, NEDD4L, DEK, PLCD4, MYL9, CREB1, DDX11, PPP1R42, THUMPD1, FNDC1, NUPR1, TMEM43, DRC8, SEC23A, SHISA3, CORO6, CASC3, NBPF3, APOL6, SHISA7, BNC2, TJP1, NCKAP5, CD4, MAGI3,
ZRSR2, POLR1D, PDE4DIP, PRKAB2, NLRP8, RFX2, THBS3, ITM2C, HOXB3, FARP1, NUDT11, EFHC1, NFIA, LRRC2, FLRT3, OR2L2, UXT, BEND6, RAMP1, HLF, CTSC, LGI3, TMEM176B, ADGRL4, COL12A1,
R3HDM2, LOC102724560, NPNT, TRA2B, ACTG1, MYLK, RAD9A, SEMA3F, PTCH1, ECSIT, SLC1A4, ARHGAP25, HIPK2, SCRN3, RERE, ATP6V0A2, AP3S1, SH2D4A, COL15A1, CSRP2, SYCE1, AJUBA, PBX3, MTHFD2, TEX29,
PDZD2, TUBE1, ELK4, CREB5, PXK, RPS28, WARS1, A2M, PPL, APPL1, CAVIN1, NR2F1, OXTR, PUDP, WDR41, JDP2, SLC6A9, IVNS1ABP, NDUFC2-KCTD14, PXMP2, DSG2, INPP5B, ALDH1B1, FHL2, MSRB3,
TMEM17, TCF7L2, FBXO17, MGAT5, EIF2S3, SLC38A3, TEAD1, STX17, ADAMTS12, CHAC1, TFEB, CDKN1B, C11orf87, APOB, C4B, HMGN1, PLS3, EIF3J, IL31RA, TMEM130, MEGF6, BMP6, MN1, HECW1, TRPC3,
USP44, STOX2, RBM5, CEP112, YY1, CEP126, TSHZ1, PHKB, ARHGAP26, RPS2, IQSEC1, SLC2A3, MERTK, PLTP, EVL, ANG, CCDC112, GJA3, UNC13D, DEMA1, LRRC1, RPS6KA4, TARS3, CSTPP1, ABI3BP,
PPP4R1, PTPRU, SH3BGRL, TGFB1I1, GABRB3, ZHX1, PRSS23, TBC1D9B, DACH2, C12orf75, GHR, TC2N, ROBO1, CTDSP2, BTF3L4, COL4A2, SGMS2, FBLN7, PCDHGA3, OSBPL3, CEBPD, AGMO, ADAMTSL5, PCDHGA7, RMI1,
SSRP1, BTC, TSPAN2, LNP1, LUZP2, MEOX2, AMPH, EPB41L1, C1RL, JMY, NR1D2, TSPYL4, NCAM2, TBL1XR1, PLN, OGT, EXOC3, EIF3F, CXCL10, BTN3A3, RPS6KA2, RPS6KA6, RSPO1, CDCA7, MAP4K3,
ZNF853, ACOT1, ARL4A, OSR1, BMP4, PTCD1, ENKD1, BMPR2, DOK6, SLC8A1, WNT2, SEPTIN6, TRAM1, LPAR1, ADAMTS1, SNAP29, GXYLT2, EIF2S3B, TOX2, ZNF655, SCUBE3, PRIMPOL, SLITRK3, DOCK9, RNF144B,
FXYD1, ALS2CL, ZNF558, PNPLA4, FOXP1, SMIM29, PGGHG, ZBTB38, RASD2, CFAP70, SMC3, VCAM1, ATXN7L1, SLC6A6, IGDCC4, ARHGEF7, PCNX2, RCC1, DES, MOXD1, TNFAIP8, TG, ALDH1L2, RPS4X, ASNS,
MOB1A, GBP1, PLAGL1, SYNE1, OSBPL1A, DMTF1, CBX5, TMEM178A, PKNOX2, HOXC8, CPNE2, ZFPM2, MRTFB, C19orf44, NR3C1, CCN5, HAS3, RUNDC3B, OFD1, SCARA3, ENDOV, RELN, TGFB2, INTU, PTPRM,
RCOR3, NTF3, TSPYL5, KDELR3, CD9, GNG7, ABI2, UPF3A, SLITRK6, EIF4E3, FRY, MTSS2, PIGZ, ERLN, ZYG11B, THNSL2, KIAA1671, MARCKS, SH3YL1, MAML3, XPOT, ZNF662, STAT3, ADCY9, NIBAN1,
ADAMTS7, LGALSL, GNAQ, CDKN2C, FGFR4, TJP2, RBM39, THBS4, GNB5, SYTL2, RASL11A, CHRNB3, SMIM19, KCTD20, NLRP1, AGA, TMEM268, WDR27, JARID2, IARS1, TSGA10IP, DTX3L, LRRC37A2, CFH, CCDC170,
LCLAT1, ZDHHC15, DPT, HACD2, ACKR3, DIXDC1, ARL17B, PIGU, TBC1D3D, GRIN2D, PITPNB, VEZF1, MSH6, TTC39C, PYGL, PAX6, GPR20, ALG10B, TPM1, MFSD6, SUN1, TRIM6-TRIM34, ZNF738, ICA1L, UHRF1,
JAZF1, MRO, CDC42EP1, YJU2, RBSN, SOCS1, TMEM65, SETD2, CAV1, HSPB1, PCDHGB7, F2RL2, HNRNPH1, TRAM2, JPH2, LMCD1, NETO1, IGFBP5, PMP22, ACTA2, ADAMTS14, RASSF2, CCKAR, PRPH2, SPOCK1,
HECW2, NUDT13, TMEM185B, CBY1, RASIP1, CSNK1A1, SSPN, NBPF1, KSR1, BMPER, AARS1, DNAJC22, TAS2R19, FZD2, BCAM, TUB, EGR1, CATSPERB, MYH11, MAP4K5, SEPHS1, MPRIP, TMPO, CDKL1, ZNF718,
FGF18, SEPTIN7, CD200R1, IL16, CTSZ, FAM120C, FGF9, REPS1, FAM167A, OR1M1, CTTNBP2NL, ULK2, SEC14L5, GREM1, DHX34, SMOX, RGPD4, WDFY1, EMILIN2, GADL1, SLC7A14, CRISPLD2, FSTL1, AKTIP, SLC22A17,
CROT, FBN2, ZKSCAN2, VAMP7, ZNF22, FAHD2B, USP49, METAP1D, PARVA, SPTLC3, IFITM3, NCK2, COL6A2, POLD3, SPCS3, CASTOR2, HTRA1, ARHGAP20, ZNF541, KAT6B, CAVIN2, ALDH6A1, AGTPBP1, CACFD1, MTCL1,
GRB10, SMAD6, PITPNM3, AKNA, SIAE, SECTM1, IGFBP7, LY6G5B, NKAIN2, SMAD4, PCDH9, MTMR1, PZP, XAF1, TNNC1, GPS2, FOXJ2, TTBK2, BAG2, TES, RPS8, EBF4, KLHL3, NBPF26, ANKRD50,
CALD1, ARNT2, EEF1D, RANBP17, COL5A3, MYL6, S100A10, CD83, ELFN2, CIBAR1, NTN4, RAD51D, YIPF5, NEK7, TMEM200B, SYNC, SAMD12, IL1RAP, NUCKS1, TMEM255A, FAM124A, KIT, CSPP1, SLC20A2, LOC107987479,
SCMH1, ASB5, CSTF2T, PCDH7, RNF41, SSBP3, HAAO, KANSL1, CEP350, RALGPS2, ALKAL1, ATF7IP, PAPPA2, BTBD8, VAMP4, C20orf96, SEC31A, FERMT2, AADAT, PRTG, GNAZ, CPSF6, SHANK2, C4B_2, CCDC159,
ZNF624, ZNF704, RNASE10, MGARP, LTBP4, AGER, C1QTNF7, NOP56, COL4A6, POGLUT3, RIPOR2, PRKAG2, CADPS, HMGB1, VSIR, SSTR3, TMEM47, SEMA3E, SERPINA3, NUP85, S1PR3, ERAP2, SCN7A, HACD4, NAIP,
UTP23, USP25, PKDCC, KAZN, PABPC1, TCEA1, PALLD, MED28, DMD, CCNI, GSTM5, SLIT2, LIFR, KCNMA1, EIF2S2, ARGLU1, ZNF534, RGS9BP, ANXA11, CRTC3, CNN2, SYNE3, RPL27A, ADAMTS8, LRRFIP1,
OR10A2, ANGPT1, ARID5B, MYO1B, TRIM56, FMO4, PDE1C, CDON, VSTM4, RGS10, RARG, OPN3, BHMT2, CCDC146, ADH1A, EML1, GOLGA8G, RAB15, MLLT3, FOXG1, PARP9, SVEP1, GADD45B, CD44, PRKD1,
HPSE2

Gene set: GSE226249 0 V 3 PIRFENIDONE HUMAN
Study: GSE226249
